Organism: Homo sapiens
Source: Harmonizome dataset LINCS L1000 CMAP CRISPR Knockout Consensus Signatures
Set type: gene perturbation
Association: gene-gene associations by differential expression of gene A following perturbation of gene B
Measurement: gene expression by L1000 assay

Increased expression (250):
HSPB1, MAP7, NFATC3, HERPUD1, SYNGR3, XPO7, TFF3, PTCH1, TWIST1, EXPH5, SLC27A2, FGFR1, KRT1, PTPRN2, NEBL, AQP3, DACH1, PCP4, CEACAM5, TXLNA, PCDH9, WDR7, CCL19, CCN2, NAV2,
PLCB4, LYZ, CCL21, MAOA, TUBB2B, CCP110, EPB41L4B, LRP4, SCUBE2, SLIT2, RELN, GRB14, SPARC, NR2F2, TCF4, ANKS1A, TYRP1, TNS3, REEP1, TFF1, KRT2, AOPEP, THBD, CST3, TMEM45A,
FKBP5, NFIB, BLNK, FBP1, PAN2, SLC29A1, TTC39A, IGSF3, ABCA3, NINL, COL15A1, MGLL, LORICRIN, NDRG1, ESRP2, SPRR1B, ANKRD28, FCGBP, RABEP2, SETBP1, PRR11, ARHGEF10, NUDC, ADGRG6, TGFBI,
HNRNPA3, CYP2B6, CD320, SKIC2, DTX4, ADGRA3, GLS2, COBLL1, CERS6, DYNC1H1, RASA4, CYP1A2, SLC6A15, CYFIP2, PER1, SPTBN1, RALGPS1, FBXW12, GPSM2, L1CAM, DYNLL1, MT1X, SLC19A1, PLA2G2A, CD93,
AOC3, TXNIP, ZNF160, PER3, JADE1, ULK1, PSD3, C9, DST, KLF11, CXCL14, CFTR, LONP2, ADAMTSL3, APLP2, NBPF10, DMD, KCND3, PBX3, TBC1D9, SRSF4, CCNA2, AKR1C1, NETO2, GAB2,
CYP39A1, HSP90B1, LOXL2, COL4A2, DNASE1L3, CHP2, BASP1, MTARC1, ACVR1B, RAPSN, GRIA2, NAT2, DPT, FOXD1, SERPINF1, FSTL1, HMGCS2, DSC2, DSG1, HSPA4L, ADARB1, SLC26A2, NR1I2, ECPAS, ARHGEF40,
TIMELESS, ZNF750, LAMB1, ZBTB20, COCH, ATP8B1, INA, KMT2A, PCK1, VCP, ZNF185, SF3B2, POF1B, APOLD1, SCGB2A2, H1-10, ABHD2, COL9A3, COL6A2, MTUS1, PRKCZ, ATP2A3, BEX1, LMNB2, EXOSC10,
BICD2, TCF7, AGTR1, CYP4B1, NPIPB3, MBD2, FUBP1, HSD17B4, IMPA2, TSPAN13, MAP3K5, RBM6, MMP1, GUSBP3, ICMT, NOP56, ABCG1, MATN2, PRPF8, SLCO4A1, UBR4, CGA, LIG1, CIT, CLCA1,
SRPX, MT1G, PNN, MUC1, MYH11, SLC22A1, MTHFD1, CALML5, FABP1, PHF10, MAP3K1, DCTN2, RRBP1, BCAP31, MT1H, HAUS2, MARCO, AHI1, KRT20, SYNE2, RET, HBB, NR3C2, SERPINB4, PDE3B,
KANK2, NCOR1, MCM2, EIF4H, AGPAT5, AMPD2, ENO2, TXN, GSTA4, MCF2L, COL7A1, NCALD, UGT2B15, LMO3, TUBB6, DSP, VARS1, SPRY2, OPHN1, SORBS3, PTCRA, UNC13B, MAT2A, ACOT7, ZNF721

Decreased expression (250):
CHAC1, ADO, KRT19, HNMT, LY96, EGR2, TRIB2, DKK1, EVI2A, MYBPC1, ARID4A, LCN2, MDK, PTN, AK4, TNFSF10, XCL1, ZDHHC6, CLDN10, PSPH, MUC16, PLAAT4, TNFAIP6, TM4SF1, APOBEC3G,
STC2, C1orf54, PLK2, SFRP4, CALB1, C3, GABRP, CXCL8, GYPC, ASS1, CYP1B1, SLC2A5, CD69, RNASE1, DOK5, CD48, LTF, SLC7A11, GLIPR1, CD52, PDCD10, GSDME, CCK, BMP4, ANXA1,
FABP7, AMDHD2, ANXA4, TACSTD2, PLAU, TFRC, ENC1, NIBAN1, MOSPD1, NXT2, TMOD1, SMPX, TNFSF4, TM6SF1, RASGRP1, FOLR1, CHI3L1, IFITM3, STAT4, AGT, CFI, SLC38A6, SAMSN1, RGS10, MYBPC2,
IFITM1, CD58, ASNS, CREM, WT1, RTP4, ABCC4, SLC7A7, NRBF2, NDUFB5, EREG, LMO2, CLEC2B, BAG2, LYPD1, CKM, BAMBI, HTRA1, TXNDC9, SLC4A4, TREM2, MICAL2, GMPR, SLN, PDZK1IP1,
NPY, LRRC17, KRT81, EPHA4, TP53I3, ACSL4, RAB33A, GPR65, RHOBTB1, CLEC2D, TCEAL9, TCF21, CCL4, RAMP1, DOCK4, CSRP3, IDH1, ADD3, SLC16A4, IGLL1, KCNJ16, SLPI, MYL2, FST, IFITM2,
IL1R1, SLFN12, GALNT1, LPAR6, BIN1, EPHX1, RIPK2, SSPN, MICB, CAPZA2, PSTPIP2, IFIT1, TSPAN8, SNAP25, CTH, NUDT9, FBXO11, MYH2, PFDN5, TMEM126B, SAR1B, TMEM267, GPR137B, OLR1, CITED2,
G6PD, SST, LAPTM4B, PAGE4, GRB7, LEPROT, WASF1, OAT, BPGM, SMARCD3, BCAP29, SLC12A7, ATP6V1C1, BET1, E2F2, BLVRB, TMEM165, ACTN2, FKBP14, FIS1, CD7, HAS1, GULP1, GPX1, ITGAM,
ARMCX6, KLK6, PLAAT3, STK17A, AMIGO2, MGAM, PTK2B, CLDN7, GPR37, NPM3, TSPAN6, SMARCA1, MET, RASSF2, MPHOSPH6, CEMIP, SERPINB8, CD300A, HPGDS, GLRX, SALL1, GATA6, PLEKHF1, PTP4A1, PENK,
NUDT4, MMP7, MAFF, MB, CCL20, STEAP1, PDE4DIP, CX3CR1, NAV3, YPEL5, LGALS3, GDF15, ALDH1A2, METRN, PDZK1, SIRPA, CRYAB, LY86, RGCC, GIMAP6, BCL2A1, CD86, AOC1, RSAD2, MMP10,
DUSP2, LIF, COXFA4, ATXN10, GFAP, CDK14, SRPX2, TRAPPC2L, TST, VCAM1, SLC12A1, LDB3, CDC42, NLRP2, FASTKD3, MYL12A, GTPBP8, SERPINB9, TNNI1, MDFIC, TNNT1, COPS7A, VTCN1, NTS, OGFRL1

Gene set: TACR3
tachykinin receptor 3. This gene belongs to a family of genes that function as receptors for tachykinins. Receptor affinities are specified by variations in the 5'-end of the sequence. The receptors belonging to this family are characterized by interactions with G proteins and 7 hydrophobic transmembrane regions. This gene encodes the receptor for the tachykinin neurokinin 3, also referred to as neurokinin B. [provided by RefSeq, Jul 2008] (NCBI Entrez Gene Database, 6870)
Link: https://ncbi.nlm.nih.gov/gene/6870
